Set: Diosmin
Species: Homo sapiens
Database: Enrichr library LINCS L1000 Chem Pert Consensus Sigs
Set type: genes differentially expressed after treatment with a drug or compound
Resource: https://maayanlab.cloud/sigcom-lincs/#/Download

Up-regulated or higher (244):
DEFA4 MICB MLF1 PENK PGAM1 ACOT9 GPM6A NME4 ZNF165 MGP PLPP3 THBD ARL4A RFC5 DLD JAG1 PLPP1 ADK CASP8 ITGA6 TENT5A FTO RBM34 CHFR TGFBR2
MMP7 SUPV3L1 RELB RBP1 UGT2B28 SLPI NMB SOX9 RNASET2 NOSIP RPL39L ZBTB18 TARP LRRC17 CXCL2 SLC25A46 CCL5 TMEM231 S100P NRN1 ST6GAL1 PLVAP CRIP1 SHLD2 METRN
CXCL1 ATG3 POLR2I HIRA IFI44L ARL2BP KLF4 CLEC3B SMYD2 RNF167 PPM1H CCNB1IP1 TAX1BP3 NFIB HBB RFC4 ABCC5 TARBP1 GPM6B TM4SF1 SORL1 NFATC3 PIH1D1 SH3BP4 FABP4
BCL11B CRIP2 HAT1 PRSS3 YWHAB MAZ NPIPB3 QPRT RPS5 PDIA3 AMDHD2 LRRFIP1 SPTSSA GGPS1 CRABP1 YWHAQ CAPN1 TACSTD2 SULT1A1 DNASE1L3 RNF125 BCL3 VCAM1 EMP1 VWF
CDK2AP1 DNAJC12 ENG IGFBP5 CHPT1 ANXA3 KCNQ1 DDOST SCD SLC25A14 CFD IFI6 CLU ZSCAN18 ASPN ITGB1BP1 NTRK2 MGAM SSBP2 C1QBP CXCR2 OLFM4 VWA5A SNX11 PSMB8
CDKN1C NMI SCML1 POGLUT1 LGR5 PLSCR3 RCAN1 IGFBP2 ARHGEF6 IGFBP4 CXCL5 SLC25A5 TCIM TGFA PPA2 SORBS2 BTN3A2 IFITM1 RPP38 ADD3 PLBD1 CAPNS1 CAV1 KRT19 NAE1
AGT PHLDA1 CHRDL1 TSPAN8 MMD FGF13 PUF60 BIRC3 LGALS3 NAMPT FABP7 ID3 NUSAP1 DAXX GABARAPL2 NDRG2 CDH1 EIF5A TUBB6 CX3CL1 IARS2 SLC5A6 FXYD2 GMPS NR0B1
PDCD4 ANXA4 POLG2 PPARG CLDN5 HLA-DRA RAP1GAP2 LSM2 CXCL3 CENPU LPL TSPAN7 RAB32 UCHL1 AGR2 SRP9 CLMN CXCL6 MSMO1 ADAT1 RFX5 RHOC DACH1 METTL8 ACTR6
SPP1 APBB2 MAFB CEACAM1 LTF S100A10 COL14A1 GEM GRB7 REL NDUFV2 CA2 NME7 UGP2 LGALS1 NPY1R PDE2A PGAP3 IFIT1 APOLD1 ID1 FHL1 CXCL14 AGTR1 PDPK1
ATF3 TAPBP DIAPH2 PROM1 LPAR6 CD200 TRIM16 NUDT9 MMADHC ATP6V0D1 CYBRD1 NETO2 CNBP GUK1 LAMC2 ADIRF OLA1 NUTF2 KYNU

Down-regulated or lower (244):
ABCA1 ACAD8 ACADVL ACO1 ADAM19 ADCY1 ADGRL2 ADM AHNAK2 AIM2 ALG13 AMIGO2 ANGPT1 APOC1 ARG2 ARHGEF4 ARMCX2 ASS1 ATP9A BASP1 BAZ2A BDNF BHMT2 BTG3 C1QA
C4BPA CANT1 CAP2 CCNL1 CCNL2 CD163 CD164 CD38 CD40 CD53 CD55 CGA CHI3L1 CHIT1 CHL1 CHPF2 CLINT1 COL16A1 COL4A3 COL4A5 COL5A2 COLEC12 CPS1 CPVL CREB3L2
CSK CTNNA1 CTSB CUL4A CXCL9 DAPK1 DBN1 DDAH1 DDR2 DDX17 DDX42 DNAJC6 DOCK9 DOK5 DPP4 DPYD DPYSL3 DROSHA DSE DTNA EDNRA EHD3 EMX2 ENTPD4 EPB41L3
EPS8L2 EXT1 F3 FAP FBN2 FGA FGF1 FHOD3 FN1 FOXF2 FOXN3 GAB2 GATA2 GBP1 GBP2 GNA15 GNAI1 GOLPH3 GPR161 GPR37 GPRC5A GTPBP8 HERC1 HS3ST1 HSD17B6
HTR3A ICE1 IFRD2 INSR IPO7 JMJD6 KCNJ2 KCTD12 KDELR3 KIF20A LAMB1 LAP3 LGALS3BP LUM MAGEA1 MAGEA12 MAGEA3 MAGEA6 MAMLD1 MAOB MAP3K5 MAP4K5 MED13 MEIS2 MEST
MFAP2 MIA3 MMP2 MMP9 MOXD1 MRC2 MRPS16 MRPS30 MSANTD2 MSMB MTRR MUC16 MYH10 NAP1L2 NCAPD3 NCOA2 NDUFA6 NDUFB1 NDUFS6 NEFH NEK9 NID2 NINL NIT1 NOX4
NPR3 NUP58 NUP85 NVL NXN OLR1 OXTR P3H2 PAGE4 PDGFC PDHX PDLIM5 PDZD2 PHACTR2 PIM1 PLA2G2D PLEKHM1 PLPPR4 PLXNA1 PLXNC1 PMM2 PNISR PNMA8A POSTN PPFIA1
PPP1R3C PSG5 PTGIS PTPRC PTPRD PXDN RAB11FIP2 RAB14 RANBP2 RECK RGS13 RGS4 RHOBTB3 RRBP1 RSRP1 RTN2 RUNX1 SACS SCAF4 SCGB1A1 SCGB2A1 SEC24A SERPINA1 SERPINB3 SFTPA2
SFTPB SIK1 SLC12A8 SLC1A3 SLC26A2 SLC2A5 SLC35D1 SLC38A1 SLC39A8 SLIT2 SMARCA1 SON SPINK1 SPOCK1 SPRY1 SRSF5 SUSD4 TASOR2 TDO2 TENT4A TFPI2 TIMM22 TIMP3 TMC6 TMEM158
TMEM176B TMEM260 TNFSF4 TNKS TP53BP2 TRPC1 TUFT1 TWIST1 TYMP UFM1 UGT2B17 USO1 USP47 USP7 VGLL3 VNN1 WSB1 ZC2HC1A ZFPM2
